# NN-Dimethylformamide-1400 mg/kg in Saline-Rat-Liver-1d

Organism: Rattus norvegicus
Source: Enrichr library DrugMatrix
Set type: genes differentially expressed in rat or human cells and tissues after a compound
Resource: https://ntp.niehs.nih.gov/drugmatrix/

Up-regulated or higher (306):
Slc27a2, Ak3, Eif5, Fasn, Psmd2, Echs1, Amhr2, Ca3, Gabarap, Ddx1, Mtor, Sdf2l1, Copz1, Med23, Creld2, Pecr, Kdelr2, Fth1, Cope, Alb, Cyp2c11, Banf1, Acy1, Stat2, Rcl1,
Fahd1, Gpat4, Ces1c, Psmc5, Fads1, Wdr83os, Phlda3, Atp5mc1, Tsku, Macrod1, Odc1, Cltc, Gda, Pfkfb1, Ninj1, Tat, Gstm1, Mcrip2, Cyp4f6, Arg1, Ewsr1, Klkb1, Zfp354a, C3, Acsm2,
Pnp, Creg1, Tuba1b, Vps51, Atp6v0b, Asic3, Hacl1, Ahcy, Mag, Idi1, Adi1, Tpsb2, Rpl6, Acss2, Rita1, Hmgcr, Urah, Pigr, Prph, Cisd3, Ephx1, Glul, Bri3, Dohh, Sar1b,
Baat, Hpn, Cyp3a23-3a1, Mxd4, Hspa5, Crym, Mpc1, Suclg1, Strn4, Ces1e, Klf15, UGT1A6, Gsta2, Atp5f1d, Cyp1a2, Asgr1, Amigo3, Ugp2, Cbs, LOC120102456, Rdh16, Unc5a, Cldn3, Tmem248, Gclc,
Akap4, Slpi, Acta2, Fmo5, Grhpr, Ran, Trim11, Rpl39, Atp13a1, Nedd8, Snrnp25, Cyp3a18, Apoe, Palmd, Tob2, Nsdhl, Eif4a1, Slc25a10, Gamt, Slc38a3, Cnpy3, Hand1, Mrpl50, Apoc1, Slc2a2,
Csad, Manf, Cops9, Sephs2, Kif2c, Stard10, Tm4sf4, Uso1, Map2k5, Cox18, Nqo1, Mrpl18, Sult1a1, Mst1, Sds, Sdhb, Msmo1, Lamtor1, Hspe1, Gmppa, Ehhadh, Cnn3, Slc37a4, Mpst, Retsat,
Cfi, Bach1, Azgp1, Cct2, Dusp3, Adh4, Galnt2, Nherf1, Smad5, Srm, RGD1565157, Gys2, Rpsa, Pdia4, Ebp, Chdh, Hspa8, Ivd, Pmvk, Ppa1, Adhfe1, Gck, Ctdsp1, Cyp2e1, Txndc15,
Akr7a3, Inmt, Ssx2ip, Nudcd1, Ssr2, Ybx1, Masp2, Fmo3, Pole4, Abhd14b, Tfrc, Clu, Stbd1, Lrp3, Tpt1, Lamp1, Serp1, Mvk, Myd88, Comt, Etfb, C18h18orf32, Psmb3, Plg, Guk1,
Ccdc86, Cyb5a, Sult1e1, Enpp2, Tmem205, Ppif, Dnajc3, Exosc4, Cyp51, Tmem150a, Alas1, Rps17, Psmb4, Hsd17b10, Mrps5, Nr1h3, Mvd, Pabir1, Fmo1, Adipor2, Desi2, Sumo3, Fh, Adh1c, Gch1,
Tmbim6, Inpp5d, Tmt1a, Calb1, Gclm, Prdx1, Cyp7a1, Larp4b, Msrb1, Mdh2, Nit1, Itih3, Usp2, Stip1, Ugt2b15, P4hb, Ddx6, Hsd17b2, Abcc2, Rps15, C4bpa, Ifrd2, Ppp1ca, Bkgd, Tln2,
Pold4, Lss, Atp5mc2, Rab5if, Fgb, Col18a1, Prodh1, Aox1, Bsg, Hmgcs1, Gprc5c, Kcnt1, G0s2, Proc, Mgst1, Stac3, Psmd13, Cyp2c6, Lman1, Gdf11, Maob, Cpn1, Serpina3m, Acly, Selenbp1,
Tst, Hspb8, Agt, Sdc2, Nr1i2, Khk, Adora1, Apoa1, Uox, Ppp4r3a, Stap2, Mif, Canx, Cideb, Hprt1, Gstt3, Mfsd2a, Tmem14c, Usp5, Tsc22d3, Erlin1, Pts, Rpl29, Cox5a, Samm50,
Hoga1, Gc, Aldh3a2, Timm8a1, Nfib, Mat1a

Down-regulated or lower (294):
Dpp4, Aqp5, Sec11a, Apoa2, Zfp469, Swi5, Mrpl14, Ccdc80, Micos10, Psmd3, Nudt7, Cisd1, Trap1, Cdc50a, Slco1a1, Srsf5, Cela1, Psma6, Aifm1, Ephx2, Cycs, Rnaset2, Serpind1, CES5, Vtn,
Rps8, Hao2, Serpina3n, Kynu, Insig2, Rpl32, Slc19a2, Tnfaip1, Prdx4, Rps19, LOC302085, Ethe1, Tacr1, Rnf130, Dync1i2, Cmpk1, Plau, Nr0b2, Otc, Clpx, Hadh, Osgin1, Echdc2, Hsbp1, Slc39a8,
Txn1, Cth, Cd14, Tubb4b, Tfam, Cpb2, Emc3, Arhgef19, Atp6ap2, Ppp1r3c, RT1-Da, Kctd6, Spcs3, Vdac3, Use1, C1qbp, Bmal1, C2, Pyroxd2, Cd74, Itpa, Aldh6a1, Diaph1, Aadac, Nfe2l2,
Rmi1, G6pc1, Popdc2, Rbm39, Vegfa, Nupr1, Tmed9, Rab38, Mal2, Dhtkd1, Dnajc15, Rrp7a, Pxmp2, Dnase1l3, Pck1, C4bpb, Tmem50a, Rpl23, Ldha, Ctsl, Fbp1, Ctsh, Perp, Dlc1, Crem,
Serpina3c, Rnase4, Ndufb5, Notch2, Selenop, Tent2, Tyrobp, Cdh1, Icam1, Serpina10, Gckr, Atosa, Uqcrh, Tgoln2, Snrpel1, Stat3, Ndufb11, Tsc22d1, Stmn1, Sc5d, Sypl1, Zfp36l1, Carhsp1, Ei24, Nedd4,
Rbp1, Kat2b, Cept1, Agxt2, Litaf, Ldhd, Tmem256, Sigmar1, Lage3, Avpr1a, Fabp7, C13h1orf115, Crot, Cnppd1, Mrpl9, Pdia5, Ldhal1, Ndufa5, Smpd1, Pon1, Lipc, Cyp2c22, Ankrd13c, Lhpp, Tollip,
Rnf128, Mrps23, Psmg1, Eif4e2, Inhbe, Cavin3, Yipf1, Glod4, Grpel1, Nr1h4, Dab2ip, Atp5mc3, Ndufb10, Psmc1, Cstb, Kank1, Cul3, Txnip, Atp5pb, Zfand6, Gdf15, Tmem97, Alad, C9, Tram1,
Lmbrd1, HSD3B, SULT1C1, Acyp1, Sod1, Luc7l2, Tspan12, Ugdh, Esd, Fads2, Acadm, Fbxo9, Ndufa3, Hnrnpk, Atp5po, Cxcl12, Cp, Slc25a3, St3gal6, Oaf, Rdh7, Upb1, Phb2, Stradb, Marchf6,
Mtarc2, RGD1561181, Rpl10, Park7, Mat2b, Rps6, Sorbs2, Glod5, Jtb, Nnt, Arhgef28, Slco2b1, Sparc, Fetub, Ube2b, Selenof, Acsl4, Slc10a1, Acox2, Nrep, Stt3b, Bckdhb, Slc16a1, Urod, Itprid2,
Itih4, LOC120101643, Snx24, Shfl, Prodh2, Marveld1, Tmed7, Apoa5, Rps3a, Gbe1, Psma5, G3bp2, Tnfrsf9, Vdac2, Gsap, Pttg1ip, Xylb, Dram2, Rps20, RGD1565889, Gk, F10, Rcbtb2, Reep6, Nudt21,
Wfdc2, Bzw1, Pnrc1, Reln, Apcs, Peli1, Fahd2a, Fndc3a, Calm2, Naxd, Acadl, Havcr1, Pxmp4, Nipsnap1, Vkorc1, Osbpl9, Pitpnb, Cdo1, Pgap6, Ccl6, Hrg, Pacc1, Ndufb8, Cyp2f4, Tbca,
Gnmt, Rarres2, Pemt, Fst, Abcb11, Adtrp, Adora3, Fabp1, Rab11a, Kmo, Srd5a1, Sub1, Cops4, Atp5f1c, Ube2j2, Pgrmc2, Akr1c14, Scp2, Pah
